Set: Entrectinib_NCI-H661
Species: Homo sapiens
Database: Harmonizome dataset Tahoe Therapeutics Tahoe 100M Perturbation Atlas
Description: Entrectinib perturbation in NCI-H661 cell line (Tahoe Therapeutics)
Set type: drug perturbation
Association: gene-drug perturbation associations by differential expression of gene following drug perturbation
Measurement: gene expression by RNA-seq

Increased expression (100):
ZNF292, PGAP1, PHIP, PLPP1, PUM1, CXADR, CDC73, COL11A1, PGK1, HSP90B1, NCAM2, HSPA5, MTF2, CKAP5, HDAC9, ACSL3, KMT2E, TSC22D2, CDH10, PPP1R12A, RASAL2, SMURF2, ERO1A, HYCC1, ITGAV,
STRN3, SPAG9, NUCKS1, ILRUN, HIF1A, NFAT5, COL3A1, ELF2, MKI67, H1-0, FNDC3B, TOP2A, ZFAND3, USP3, KDM3A, H1-4, HELZ, SLC2A3, PDIA3, CALR, TPX2, ITGB1, GALNTL6, NPEPPS, FBXO11,
ATXN2, NCKAP1, MRPS30, RAB1A, NAMPT, APP, RAD21, MED13L, MKLN1, KDM5B, RAPGEF2, SFTPA2, PTPN12, MEMO1, CALCR, EIF4H, SMG1, GPBP1, CFL2, RERE, RYBP, RHEB, DYRK1A, QKI, PDIA6,
ENAH, SRPK2, RPL3, YWHAE, COL5A2, TBC1D12, CORO1C, RPS6KB1, GPC4, KAT6A, PDGFC, LYST, PUM2, STAG2, GAB2, CCNA2, EIF4G2, RAB30, EEF1A1, HP1BP3, ARID4B, PRKDC, MLLT10, MITF, NCOR1

Decreased expression (100):
- VIM (vimentin)
- CADM2 (cell adhesion molecule 2)
- TMSB10 (thymosin beta 10)
- GAPDH (glyceraldehyde-3-phosphate dehydrogenase)
- NTM (neurotrimin)
- RPL23 (ribosomal protein L23)
- PDE4D (phosphodiesterase 4D)
- PCLO (piccolo presynaptic cytomatrix protein)
- RPS6 (ribosomal protein S6)
- RBMS3 (RNA binding motif single stranded interacting protein 3)
- GPC3 (glypican 3)
- CTNNA2 (catenin alpha 2)
- RPS16 (ribosomal protein S16)
- ZC3H12B (zinc finger CCCH-type containing 12B)
- MARCKS (myristoylated alanine rich protein kinase C substrate)
- ROBO1 (roundabout guidance receptor 1)
- RPS19 (ribosomal protein S19)
- ACTG1 (actin gamma 1)
- PARD3B (par-3 family cell polarity regulator beta)
- HNRNPA2B1 (heterogeneous nuclear ribonucleoprotein A2/B1)
- RPLP1 (ribosomal protein lateral stalk subunit P1)
- RALGAPA1 (Ral GTPase activating protein catalytic subunit alpha 1)
- CDK6 (cyclin dependent kinase 6)
- RPL9 (ribosomal protein L9)
- CDH19 (cadherin 19)
- THBS1 (thrombospondin 1)
- RPS12 (ribosomal protein S12)
- MYL6 (myosin light chain 6)
- SEPTIN7 (septin 7)
- CSMD3 (CUB and Sushi multiple domains 3)
- RPS27A (ribosomal protein S27a)
- NR2F1 (nuclear receptor subfamily 2 group F member 1)
- NPAS3 (neuronal PAS domain protein 3)
- SMYD3 (SET and MYND domain containing 3)
- CNRIP1 (cannabinoid receptor interacting protein 1)
- RPL19 (ribosomal protein L19)
- PCDH9 (protocadherin 9)
- RAB7A (RAB7A, member RAS oncogene family)
- AKAP9 (A-kinase anchoring protein 9)
- RPS8 (ribosomal protein S8)
- RPL26 (ribosomal protein L26)
- RPL12 (ribosomal protein L12)
- RPS21 (ribosomal protein S21)
- RPLP2 (ribosomal protein lateral stalk subunit P2)
- RPS4X (ribosomal protein S4 X-linked)
- SYT1 (synaptotagmin 1)
- CALU (calumenin)
- RPL5 (ribosomal protein L5)
- NPM1 (nucleophosmin 1)
- TAS2R14 (taste 2 receptor member 14)
- VPS13C (vacuolar protein sorting 13 homolog C)
- RPS13 (ribosomal protein S13)
- ARHGAP5 (Rho GTPase activating protein 5)
- PCDH7 (protocadherin 7)
- MDK (midkine)
- PRRC2C (proline rich coiled-coil 2C)
- RPL36A (ribosomal protein L36a)
- ACTN4 (actinin alpha 4)
- BRAF (B-Raf proto-oncogene, serine/threonine kinase)
- USP34 (ubiquitin specific peptidase 34)
- EIF1 (eukaryotic translation initiation factor 1)
- HMGB1 (high mobility group box 1)
- RB1 (RB transcriptional corepressor 1)
- RPS25 (ribosomal protein S25)
- HM13 (histocompatibility minor 13)
- ERBB4 (erb-b2 receptor tyrosine kinase 4)
- ATXN1 (ataxin 1)
- EIF3K (eukaryotic translation initiation factor 3 subunit K)
- CBX3 (chromobox 3)
- CSNK1A1 (casein kinase 1 alpha 1)
- GLO1 (glyoxalase I)
- BIRC6 (baculoviral IAP repeat containing 6)
- SLC38A2 (solute carrier family 38 member 2)
- RIMS2 (regulating synaptic membrane exocytosis 2)
- RNF216 (ring finger protein 216)
- IARS1 (isoleucyl-tRNA synthetase 1)
- REST (RE1 silencing transcription factor)
- S100A10 (S100 calcium binding protein A10)
- PRELID2 (PRELI domain containing 2)
- FER (FER tyrosine kinase)
- MYL12B (myosin light chain 12B)
- SERBP1 (SERPINE1 mRNA binding protein 1)
- ARHGAP24 (Rho GTPase activating protein 24)
- DOCK5 (dedicator of cytokinesis 5)
- RTN4 (reticulon 4)
- FNDC3A (fibronectin type III domain containing 3A)
- CYB5D2 (cytochrome b5 domain containing 2)
- CDK12 (cyclin dependent kinase 12)
- PA2G4 (proliferation-associated 2G4)
- SEC31A (SEC31 homolog A, COPII component)
- SPIDR (scaffold protein involved in DNA repair)
- RPL35A (ribosomal protein L35a)
- ASTN2 (astrotactin 2)
- TJP1 (tight junction protein 1)
- EXOC4 (exocyst complex component 4)
- LGALS1 (galectin 1)
- ATP5MG (ATP synthase membrane subunit g)
- COL1A2 (collagen type I alpha 2 chain)
- RRBP1 (ribosome binding protein 1)
- FOXP2 (forkhead box P2)
